Organism: Homo sapiens
Source: Enrichr library LINCS L1000 Chem Pert
Set type: genes differentially expressed after treatment with a drug or compound
Resource: https://clue.io/

Up-regulated or higher (32):
- ASS1 (argininosuccinate synthase 1)
- TNS1 (tensin 1)
- SPRR1A (small proline rich protein 1A)
- CXCL14 (C-X-C motif chemokine ligand 14)
- MX1 (MX dynamin like GTPase 1)
- IFI6 (interferon alpha inducible protein 6)
- CDKN1B (cyclin dependent kinase inhibitor 1B)
- IGKV1-5 (immunoglobulin kappa variable 1-5)
- MEF2C (myocyte enhancer factor 2C)
- PI3 (peptidase inhibitor 3)
- CXCL1 (C-X-C motif chemokine ligand 1)
- IGL (immunoglobulin lambda locus)
- INSR (insulin receptor)
- GAS1 (growth arrest specific 1)
- IGKV4-1 (immunoglobulin kappa variable 4-1)
- CKM (creatine kinase, M-type)
- OLFM4 (olfactomedin 4)
- ACKR3 (atypical chemokine receptor 3)
- HLA-DQA1 (major histocompatibility complex, class II, DQ alpha 1)
- NEB (nebulin)
- IGKC (immunoglobulin kappa constant)
- ALDH3B2 (aldehyde dehydrogenase 3 family member B2)
- TP63 (tumor protein p63)
- NEFL (neurofilament light chain)
- POU2AF1 (POU class 2 homeobox associating factor 1)
- SERPINB3 (serpin family B member 3)
- S100A7 (S100 calcium binding protein A7)
- SLPI (secretory leukocyte peptidase inhibitor)
- CXCL2 (C-X-C motif chemokine ligand 2)
- ENTPD1 (ectonucleoside triphosphate diphosphohydrolase 1)
- CXCL13 (C-X-C motif chemokine ligand 13)
- KRT16 (keratin 16)

Down-regulated or lower (48):
PRKAR2B, NPY, PHLDA1, QDPR, LTF, TMEM158, FAS, TTC3, HMGA2, XIST, DUSP6, TMEM123, UGDH, CD44, ETV1, TSC22D1, SERPINA1, JUN, PHLDA2, IL7R, MAP7, ADRB2, CREB1, TRIB2, MAFF,
VEGFC, CADM1, AREG, TFF3, STC1, SOX9, LRIG1, STX1A, FOSL1, TNFRSF11B, MT1E, CD9, IER3, BEX1, SFRP1, PLS1, DUSP4, MYC, VEZF1, ERAP2, MT1G, PCSK1, EIF4A1

Set: LJP006 MDAMB231 3H-AS-605240-0.37
